GSE172490_0_v_3_junb_mouse
Mus musculus (genes given as human orthologs), Harmonizome dataset RummaGEO Gene Perturbation Signatures

th0 wt strain c57bl/6 junbfl/fl polarizing condition naive cd4+ cells splenocytes vs th0 ko 1 strain c57bl/6 junbfl/flcd4cre polarizing condition naive cd4+ cells splenocytes (RummaGEO, )

Study: GSE172490
Link: https://rummageo.com/term-search?q=GSE172490
Set type: gene perturbation
Association: gene-gene perturbation associations by differential expression of genes across RNA-seq samples from NCBI GEO
Measurement: gene expression by RNA-seq

Increased expression (10):
GTF2H5, CMTM7, CD81, GNA14, P2RY6, NAP1L5, SLC6A13, HPN, CAPS2, AURKAIP1

Decreased expression (13):
- PTPN14 (protein tyrosine phosphatase non-receptor type 14)
- GMPR (guanosine monophosphate reductase)
- PLEKHG4 (pleckstrin homology and RhoGEF domain containing G4)
- ZC3H12D (zinc finger CCCH-type containing 12D)
- RIIAD1 (regulatory subunit of type II PKA R-subunit domain containing 1)
- TANC2 (tetratricopeptide repeat, ankyrin repeat and coiled-coil containing 2)
- MIB1 (MIB E3 ubiquitin protein ligase 1)
- IL12RB1 (interleukin 12 receptor subunit beta 1)
- ASPN (asporin)
- TENM4 (teneurin transmembrane protein 4)
- RGS16 (regulator of G protein signaling 16)
- GRK5 (G protein-coupled receptor kinase 5)
- C1S (complement C1s)
